Organism: Homo sapiens
Source: Harmonizome dataset CM4AI KOLF21J CRISPRi Gene Perturbation Atlas
Set type: gene perturbation
Association: gene-gene perturbation associations by differential expression of gene A following perturbation of gene B
Measurement: gene expression by RNA-seq

Increased expression (243):
SERPINA10, CSMD3, GFAP, XCL1, FNDC7, MUSK, LBP, SFXN3, NAGS, SLC9C2, C11orf87, BRINP3, FAM90A1, GJB5, SERPINA12, SPAM1, SPINK6, BTC, LYST, ECEL1, ZNF816, MICALL2, IL5RA, CXorf65, CABS1,
ASMT, SYCE3, RNASE1, VENTX, PRSS21, CYSRT1, HRG, TPH1, KRTAP13-4, ALDH1A2, OR6B1, PSTPIP1, CACNG3, ACRBP, GAD2, SHE, LGR6, CRYGN, OXT, MYO1G, MRC1, ZNF879, CHRNB2, FAM181B, FBN2,
SLC22A7, LPA, JOSD2, OR56B2, FOXN4, C20orf202, HR, ADRB1, ASB2, FCMR, HTR3E, TRPA1, PRDM7, C4orf50, LTF, MLN, AANAT, SPATA31H1, KIF1C-AS1, H3C13, FYB2, TMEM225B, CCNP, CFAP100, CCN3,
PNMA8B, TMOD4, BGN, WDR93, WNT9B, CLDN9, C5orf52, PCDHB15, PCDHB10, TMEM95, SOX21, ATP13A5, TSSK4, TSSK6, GPR75, TMEM212, LGALS7B, CD79B, GDF6, GDF9, TAS1R1, SAA4, MYT1, C1QL2, PGC,
TFEB, NHLRC4, TACSTD2, FAM178B, CD7, CHRDL2, RANBP3L, FNDC9, NACA2, ANKRD53, VAX2, LRRC32, HS3ST6, TPPP3, ANKS4B, NTN5, PENK, CMTM5, SMYD1, SERPIND1, CYBB, ZNF471, FCN3, FNDC8, GFI1B,
RSPH10B, MAB21L1, PCDHGA1, OAZ3, P2RX2, KLK12, KLF4, CRTAC1, CXCR6, CXCR4, TRAPPC12, EGR2, ZNF541, KLK6, DNAH12, CT55, EPHA5, CTSS, TBC1D28, MAEL, TAS2R42, SMPD3, SDSL, DENND2D, SERPINB8,
CHP2, MSANTD1, C10orf105, DRC7, UAP1L1, CCDC152, EFEMP2, SEZ6L, BHLHA15, GJC2, TMEM215, GPRC5D, MMP12, HTR4, TRIM7, NKX6-2, EFCAB12, NUTM2D, EPX, ADAP1, NAT2, MMP1, ZNF419, ZNF534, PTPN7,
TMEM45B, GPRC6A, CD80, ESPNL, RSRP1, TTC21B, MMP23B, PCDHB3, ZNF670, SRBD1, AKIRIN1, DDX51, CDH22, ZKSCAN4, RBMS2, ATP11C, GABRE, KCTD19, SOX7, TPTE2, SHBG, ATP5MGL, DDR1, LPL, ACTR10,
CENPW, C6orf132, SORBS2, RBFOX1, GMEB1, SELENOV, CMPK1, TSC22D1, PDCL3, CLEC4D, CASP10, PPM1B, CASS4, RAP2B, SULT2B1, RSPH6A, IDUA, PLCE1, RBM39, NT5M, MARK3, EFEMP1, APCDD1, NQO1, MICAL2,
ZNF599, DLEC1, TMSB15C, SLC25A35, TCL1A, NBPF14, SIPA1L1, KCTD5, POLL, ADD2, GABRG3, ALG1L2, LAT2, KIAA1217, RRP12, CSKMT, B4GALNT3, STAT1

Decreased expression (100):
- SCUBE2 (signal peptide, CUB domain and EGF like domain containing 2)
- LENG1 (leukocyte receptor cluster member 1)
- KAT5 (lysine acetyltransferase 5)
- SMIM10 (small integral membrane protein 10)
- HLA-DMA (major histocompatibility complex, class II, DM alpha)
- STEAP1 (STEAP family member 1)
- HS3ST1 (heparan sulfate-glucosamine 3-sulfotransferase 1)
- LSM12 (LSM12 homolog)
- GLB1L (galactosidase beta 1 like)
- MEIOB (meiosis specific with OB-fold)
- BEST2 (bestrophin 2)
- HTR6 (5-hydroxytryptamine receptor 6)
- FSTL3 (follistatin like 3)
- LY6G5C (lymphocyte antigen 6 family member G5C)
- C17orf100 (chromosome 17 open reading frame 100)
- MYCBPAP (MYCBP associated protein)
- C12orf42 (chromosome 12 open reading frame 42)
- SPN (sialophorin)
- BTK (Bruton tyrosine kinase)
- NYAP1 (neuronal tyrosine phosphorylated phosphoinositide-3-kinase adaptor 1)
- IL11RA (interleukin 11 receptor subunit alpha)
- C7orf78 (chromosome 7 open reading frame 78)
- TMEM171 (transmembrane protein 171)
- LACC1 (laccase domain multifunctional purine nucleosidase 1)
- TNFAIP3 (TNF alpha induced protein 3)
- OR2A7 (olfactory receptor family 2 subfamily A member 7)
- HAPLN2 (hyaluronan and proteoglycan link protein 2)
- DPPA3 (developmental pluripotency associated 3)
- ITGB1BP2 (integrin subunit beta 1 binding protein 2)
- NUTM2G (NUT family member 2G)
- GABRQ (gamma-aminobutyric acid type A receptor subunit theta)
- RDH5 (retinol dehydrogenase 5)
- FKBP2 (FKBP prolyl isomerase 2)
- ITGA11 (integrin subunit alpha 11)
- DUSP9 (dual specificity phosphatase 9)
- TYMP (thymidine phosphorylase)
- PLCZ1 (phospholipase C zeta 1)
- SLC22A31 (solute carrier family 22 member 31)
- BST1 (bone marrow stromal cell antigen 1)
- PKHD1 (PKHD1 ciliary IPT domain containing fibrocystin/polyductin)
- EFCAB9 (EF-hand calcium binding domain 9)
- CFAP52 (cilia and flagella associated protein 52)
- NLRC3 (NLR family CARD domain containing 3)
- BEST4 (bestrophin 4)
- ALPK1 (alpha kinase 1)
- LOC112694756 (uncharaterized LOC112694756)
- SLC49A3 (solute carrier family 49 member 3)
- DCAF12L1 (DDB1 and CUL4 associated factor 12 like 1)
- ARHGEF37 (Rho guanine nucleotide exchange factor 37)
- ZNF526 (zinc finger protein 526)
- GFRA1 (GDNF family receptor alpha 1)
- ZBTB7A (zinc finger and BTB domain containing 7A)
- TCF20 (transcription factor 20)
- MAT1A (methionine adenosyltransferase 1A)
- DNAI3 (dynein axonemal intermediate chain 3)
- TNFSF12 (TNF superfamily member 12)
- CASZ1 (castor zinc finger 1)
- DLG5 (discs large MAGUK scaffold protein 5)
- OARD1 (O-acyl-ADP-ribose deacylase 1)
- FLVCR1 (FLVCR choline and heme transporter 1)
- WRNIP1 (WRN helicase interacting protein 1)
- SYBU (syntabulin)
- MOK (MOK protein kinase)
- ZNF578 (zinc finger protein 578)
- GLI4 (GLI family zinc finger 4)
- SH2D2A (SH2 domain containing 2A)
- NCF2 (neutrophil cytosolic factor 2)
- PPARGC1B (PPARG coactivator 1 beta)
- PCDHGA8 (protocadherin gamma subfamily A, 8)
- TECPR1 (tectonin beta-propeller repeat containing 1)
- TNXB (tenascin XB)
- MXRA8 (matrix remodeling associated 8)
- TNK1 (tyrosine kinase non receptor 1)
- DOK3 (docking protein 3)
- GCC1 (GRIP and coiled-coil domain containing 1)
- BCL2L2 (BCL2 like 2)
- BSCL2 (BSCL2 lipid droplet biogenesis associated, seipin)
- HDX (highly divergent homeobox)
- MRS2 (magnesium transporter MRS2)
- PTK7 (protein tyrosine kinase 7 (inactive))
- ABRAXAS1 (abraxas 1, BRCA1 A complex subunit)
- IPO8 (importin 8)
- PM20D2 (peptidase M20 domain containing 2)
- HSPA9 (heat shock protein family A (Hsp70) member 9)
- ACAT2 (acetyl-CoA acetyltransferase 2)
- RHOQ (ras homolog family member Q)
- LYRM2 (LYR motif containing 2)
- YBX3 (Y-box binding protein 3)
- RPL4 (ribosomal protein L4)
- RNF181 (ring finger protein 181)
- DAPK3 (death associated protein kinase 3)
- DENND4A (DENN domain containing 4A)
- NSRP1 (nuclear speckle splicing regulatory protein 1)
- FPGS (folylpolyglutamate synthase)
- ANXA4 (annexin A4)
- CALR (calreticulin)
- ZRSR2 (zinc finger CCCH-type, RNA binding motif and serine/arginine rich 2)
- MYBBP1A (MYB binding protein 1a)
- ACSL4 (acyl-CoA synthetase long chain family member 4)
- CDIN1 (CDAN1 interacting nuclease 1)

Gene set: THEM5
thioesterase superfamily member 5 (NCBI Entrez Gene Database, 284486)
